Organism: Homo sapiens
Source: CM4AI KOLF21J CRISPRi Gene Perturbation Atlas, Harmonizome

Up-regulated genes (250):
ABCA9 ACP4 ACSM1 ADH6 AGXT2 AK7 AMBP ANKRD37 ANKRD53 ANO1 ARMC6 ASB9 ASCL5 B3GNT3 B3GNT9 BAALC BNC1 C2orf78 C7 C8orf89 CACNA1E CALML6 CAMK2B CATIP CCDC186
CCL5 CCZ1B CD300LB CD79A CELF3 CEP68 CFAP126 CFAP97D2 CGB7 CHRFAM7A CHRNB2 CIT CLEC18B CMPK2 CNGB1 CNR2 COX6A2 COX8C CPHXL CSF1R CTXN2 CTXND1 DBH DCAF12L2 DES
DGAT2 DGAT2L6 DGKE DMAC2L DMXL1 DOCK8 DPEP1 DPF3 DYDC1 ECHS1 EIF4H ENPP3 ENTPD3 ERAS ERVV-2 ERVW-1 ETV2 FAM131C FBXO34 FGF8 FKRP FOXA2 FPGT FRK GALNTL5
GATA6 GBA1 GDA GDF3 GH2 GIPC3 GIPR GJA9 GMNC GNG4 GNGT2 GNRH2 GOLGA6L7 H2BC5 HAND2 HAS1 HCK HES7 HJV HLX HMX1 HSPB1 HTRA4 IER5L IFIT1B
IL3RA IL9R IMPG1 ISLR2 IZUMO2 KIAA0825 KLHL1 KLK7 KRT86 LBHD1 LGALS14 LHB LOC107986837 LRG1 LRRC15 LRRC74B LRRK2 LTB LVRN LYZL4 MATN1 MC1R MEIKIN METTL8 MGAT3
MITD1 MOGAT3 MRLN MROH5 MSANTD7 MSLN MSMP MYMK MYO16 MYO1F MYOCOS NANOS3 NDUFA5 NGLY1 NIBAN3 NPFF NRN1 NTF4 NTRK1 OASL OR6A2 OTOF OVCH1 OVOL1 P2RY13
PARVA PAX9 PCDHA8 PCDHAC2 PCDHGB2 PDE8A PDK4 PGBDF PLA1A PLEKHD1 PNMA8C PPP1R14C PRG4 PRM1 PRSS21 PSG8 PTGER4 PUS10 PXT1 QSOX1 RABAC1 RBBP8NL RBM15B RBM46 RNASE10
RNF180 ROM1 RPL24 RSL24D1 RSPO3 RUNX3 SACK1F SBNO2 SCN2B SEMA4B SEMA4F SFMBT1 SGMS2 SH3BP1 SH3RF2 SLC10A5 SLC17A1 SLC17A3 SLC22A13 SLC22A16 SLC22A8 SLC38A8 SLC45A2 SLC6A18 SLC7A13
SLCO2A1 SNX22 SPATA22 SPHKAP SPMIP6 SRMS ST7L STAT5A SUPT20HL1 SUSD2 SYT10 SYTL4 SYTL5 TBCCD1 TCF7 TIGAR TIMD4 TM4SF20 TM9SF1 TMC2 TMEM132E TMPRSS15 TNFSF15 TRMT10C TTC36
TUBA3D TUBB1 TUBG1 UBA1 UBXN2A UCHL3 UNC45B UPK3B UTS2B VAMP3 VAX2 VCX3A VSX1 VWA3B WDR64 WFDC6 WNT11 ZNF324B ZNF366 ZNF488 ZNF583 ZNF835 ZNF98 ZP3 ZPLD1

Silenced gene: FBN3
